Organism: Homo sapiens
Source: Enrichr library Diabetes Perturbations GEO 2022
Set type: genes differentially expressed in disease samples or models against controls
Resource: https://appyters.maayanlab.cloud/#/Gene_Expression_T2D_Signatures

Up-regulated or higher (155):
VMO1, CDCA3, CDKL2, ABCC8, EXTL1, PROC, FGF22, RNF17, KIF1A, NMRK2, OR13J1, DLK1, COL22A1, PRSS37, TNNI3, SRRM5, TBC1D3, GOLGA2, DIRAS3, ADH1A, ARGFX, TP73, FNDC7, LGALS2, ANKRD53,
MB, TAS1R1, LEFTY2, TNNT1, ANKRD2, TNNI1, CACNA1E, PYURF, WNT8B, CYP3A4, SLC38A5, ATAT1, IQSEC3, FOXL1, SLC23A1, ZNF560, HLA-DRB5, NRSN2, TRIB3, TBX10, HOXD4, ATP6V1B1, TMEM74, GAS2L2, MUC22,
SLCO2A1, SMPX, CCNB2, PYDC1, DDN, VSNL1, NPTX2, ADGRF4, INPP5J, ACHE, LRRN1, FAM151A, TENM2, PAQR9, SLC9C1, ASB12, CACNG4, AGBL1, GLDC, SPATC1L, PERM1, BEX4, SFRP5, PRSS50, MEIG1,
OVCA2, DLEU7, SKA3, TBC1D3D, COMP, PI15, MTFP1, ZDHHC19, LAD1, SLC16A9, HOOK1, SACK1B, CCDC63, CATSPER1, FAM110C, SSX5, SNTG2, NKPD1, CPLX2, RGPD2, CILP2, ENDOU, SPATA25, KLK4, SIRT4,
RBP5, LRRC15, TSPAN1, COL20A1, WNK2, KRT31, CLCNKA, F8A3, CCNA2, OPN5, SDR9C7, SYCE2, MYL2, KCNA5, ERLN, PSMA8, SLC30A10, COL11A2, MMP3, AGER, MYL3, LCN8, PLA2G10, CXXC4, OR10AD1,
SLC23A3, TSGA13, MYH15, F11, RASSF10, MUC4, TCF24, FOXO6, C1QTNF4, PCDHA3, BSN, PURG, SERP2, CMTM5, SPDYE11, TNNC1, RTP3, ECEL1, GSTT2B, TBC1D3C, SLC17A9, FZD10, SLC26A5, MYOM3, KCNE5,
NFE2, CXCR3, PTPRZ1, IZUMO4, FERMT1

Down-regulated or lower (145):
- DSC3 (desmocollin 3)
- CES1 (carboxylesterase 1)
- CAPN11 (calpain 11)
- NEDD8-MDP1 (NEDD8-MDP1 readthrough)
- SMPD2 (sphingomyelin phosphodiesterase 2)
- LRRIQ3 (leucine rich repeats and IQ motif containing 3)
- CXCR1 (C-X-C motif chemokine receptor 1)
- CD2 (CD2 molecule)
- PCK1 (phosphoenolpyruvate carboxykinase 1)
- JCHAIN (joining chain of multimeric IgA and IgM)
- SERPINA1 (serpin family A member 1)
- ENKD1 (enkurin domain containing 1)
- DAPL1 (death associated protein like 1)
- ACRBP (acrosin binding protein)
- ITGA4 (integrin subunit alpha 4)
- ANG (angiogenin)
- MROH9 (maestro heat like repeat family member 9)
- SRD5A2 (steroid 5 alpha-reductase 2)
- RGS18 (regulator of G protein signaling 18)
- LY96 (lymphocyte antigen 96)
- IL20RA (interleukin 20 receptor subunit alpha)
- FAM156B (family with sequence similarity 156 member B)
- ZNF80 (zinc finger protein 80)
- HMOX1 (heme oxygenase 1)
- RP1 (RP1 axonemal microtubule associated)
- PPP3R2 (protein phosphatase 3 regulatory subunit B, beta)
- ASCL5 (achaete-scute family bHLH transcription factor 5)
- ATF3 (activating transcription factor 3)
- CHURC1-FNTB (CHURC1-FNTB readthrough)
- BTK (Bruton tyrosine kinase)
- SPINK5 (serine peptidase inhibitor Kazal type 5)
- CD209 (CD209 molecule)
- TMEM238 (transmembrane protein 238)
- CARMIL2 (capping protein regulator and myosin 1 linker 2)
- THEMIS (thymocyte selection associated)
- PSG8 (pregnancy specific beta-1-glycoprotein 8)
- WNK4 (WNK lysine deficient protein kinase 4)
- STXBP5L (syntaxin binding protein 5L)
- MMP25 (matrix metallopeptidase 25)
- KRT23 (keratin 23)
- HTR7 (5-hydroxytryptamine receptor 7)
- ATRNL1 (attractin like 1)
- TMED7-TICAM2 (TMED7-TICAM2 readthrough)
- NPR3 (natriuretic peptide receptor 3)
- CAPG (capping actin protein, gelsolin like)
- PLGLB2 (plasminogen like B2)
- S100A8 (S100 calcium binding protein A8)
- FAM184A (family with sequence similarity 184 member A)
- RTN1 (reticulon 1)
- SPP1 (secreted phosphoprotein 1)
- EML5 (EMAP like 5)
- ZFY (zinc finger protein Y-linked)
- APOC1 (apolipoprotein C1)
- ARPC4-TTLL3 (ARPC4-TTLL3 readthrough)
- FCGR3B (Fc gamma receptor IIIb)
- AFF2 (ALF transcription elongation factor 2)
- CD83 (CD83 molecule)
- ATP2C2 (ATPase secretory pathway Ca2+ transporting 2)
- COL25A1 (collagen type XXV alpha 1 chain)
- IRF4 (interferon regulatory factor 4)
- ADORA3 (adenosine A3 receptor)
- SLC22A14 (solute carrier family 22 member 14)
- CRYM (crystallin mu)
- CD79A (CD79a molecule)
- SCML4 (Scm polycomb group protein like 4)
- SLAMF1 (signaling lymphocytic activation molecule family member 1)
- LRRC37A (leucine rich repeat containing 37A)
- ISX (intestine specific homeobox)
- PIK3CG (phosphatidylinositol-4,5-bisphosphate 3-kinase catalytic subunit gamma)
- TSHR (thyroid stimulating hormone receptor)
- APOBEC3A (apolipoprotein B mRNA editing enzyme catalytic subunit 3A)
- RAB32 (RAB32, member RAS oncogene family)
- PSMB8 (proteasome 20S subunit beta 8)
- ADGRG3 (adhesion G protein-coupled receptor G3)
- MGAM (maltase-glucoamylase)
- MS4A4A (membrane spanning 4-domains A4A)
- CD96 (CD96 molecule)
- CNGA3 (cyclic nucleotide gated channel subunit alpha 3)
- SLC12A5 (solute carrier family 12 member 5)
- SAA2 (serum amyloid A2)
- UTY (ubiquitously transcribed tetratricopeptide repeat containing, Y-linked)
- IGFN1 (immunoglobulin like and fibronectin type III domain containing 1)
- SAA1 (serum amyloid A1)
- CDH22 (cadherin 22)
- HEPHL1 (hephaestin like 1)
- CCDC78 (coiled-coil domain containing 78)
- SOHLH2 (spermatogenesis and oogenesis specific basic helix-loop-helix 2)
- GZMB (granzyme B)
- GABRG2 (gamma-aminobutyric acid type A receptor subunit gamma2)
- CD5 (CD5 molecule)
- WFDC12 (WAP four-disulfide core domain 12)
- TEX14 (testis expressed 14, intercellular bridge forming factor)
- IPCEF1 (interaction protein for cytohesin exchange factors 1)
- TREM1 (triggering receptor expressed on myeloid cells 1)
- CLEC4G (C-type lectin domain family 4 member G)
- CCDC102A (coiled-coil domain containing 102A)
- PPBP (pro-platelet basic protein)
- SUCNR1 (succinate receptor 1)
- LY75-CD302 (LY75-CD302 readthrough)
- ANLN (anillin, actin binding protein)
- ADAM12 (ADAM metallopeptidase domain 12)
- HOXD9 (homeobox D9)
- GAPT (GRB2 binding adaptor protein, transmembrane)
- ZNF709 (zinc finger protein 709)
- CBLN2 (cerebellin 2 precursor)
- LAMC3 (laminin subunit gamma 3)
- EGFL6 (EGF like domain multiple 6)
- EOMES (eomesodermin)
- CLEC1B (C-type lectin domain family 1 member B)
- TRIM74 (tripartite motif containing 74)
- VWC2L (von Willebrand factor C domain containing 2 like)
- HTR1F (5-hydroxytryptamine receptor 1F)
- SMCO2 (single-pass membrane protein with coiled-coil domains 2)
- CPXM1 (carboxypeptidase X, M14 family member 1)
- MYO1A (myosin IA)
- TAS2R46 (taste 2 receptor member 46)
- HS6ST3 (heparan sulfate 6-O-sulfotransferase 3)
- ACE2 (angiotensin converting enzyme 2)
- CAMK1 (calcium/calmodulin dependent protein kinase I)
- HLA-DOB (major histocompatibility complex, class II, DO beta)
- EIF1AY (eukaryotic translation initiation factor 1A Y-linked)
- LHCGR (luteinizing hormone/choriogonadotropin receptor)
- SIGLEC9 (sialic acid binding Ig like lectin 9)
- MYL12BP2 (MYL12B pseudogene 2)
- FJX1 (four-jointed box kinase 1)
- RPS4Y1 (ribosomal protein S4 Y-linked 1)
- SNX10 (sorting nexin 10)
- SPATA18 (spermatogenesis associated 18)
- CXCL9 (C-X-C motif chemokine ligand 9)
- PSD (pleckstrin and Sec7 domain containing)
- LRRC70 (leucine rich repeat containing 70)
- TNFSF12-TNFSF13 (TNFSF12-TNFSF13 readthrough)
- STARD6 (StAR related lipid transfer domain containing 6)
- NAT14 (N-acetyltransferase 14 (putative))
- CTAGE15 (CTAGE family member 15)
- ROM1 (retinal outer segment membrane protein 1)
- ANKFN1 (ankyrin repeat and fibronectin type III domain containing 1)
- CD247 (CD247 molecule)
- GPR174 (G protein-coupled receptor 174)
- AOAH (acyloxyacyl hydrolase)
- PAX8 (paired box 8)
- APOBEC3B (apolipoprotein B mRNA editing enzyme catalytic subunit 3B)
- LBP (lipopolysaccharide binding protein)
- OR2A42 (olfactory receptor family 2 subfamily A member 42)
- TMEM35B (transmembrane protein 35B)

Set: GSE107894 Metformin Visit2 Hs Muscle
Study: GSE107894
